Organism: Homo sapiens
Source: Harmonizome dataset CM4AI KOLF21J CRISPRi Gene Perturbation Atlas
Set type: gene perturbation
Association: gene-gene perturbation associations by differential expression of gene A following perturbation of gene B
Measurement: gene expression by RNA-seq

Increased expression (264):
GJB1 NWD1 SLC6A3 ANKRD63 PRSS22 TSHR PIK3AP1 IL18 MMP19 MIP OPRK1 FAM186A HUS1B SDR16C5 TAF7L AMBP PDE6A RSAD2 TDRD6 WDR93 NUTM2F ABCC9 STRIT1 MANSC4 DAW1
GALNT15 PYCR2 NIPSNAP3B ALOX15 SPDYE6 IZUMO3 LOC390937 DPF3 LRRC8E USH1G AKR7L NSMCE1 HNF4A SLC9C2 CD9 SDR9C7 LRRC56 SERPINA11 SHCBP1L FBXO4 GIMAP8 C11orf86 LYZL6 HAS1 GUCY2F
TNFRSF9 RGPD1 KHDC3L PAX5 KCNJ4 KCNJ9 BSND CD19 OR52A5 TRIM10 PGBDF OSGIN1 APLN CXorf65 FFAR4 MUC5B SREBF1 TMEM229A CIMIP7 ERVW-1 DDC CLDN14 OTUD3 KRT83 C16orf90
PKD2L2 CYP2C8 C1QTNF9B TMPRSS3 IFIT1B H2BC1 TENT5A TBC1D3I FAM240C DPEP2NB LINC02798 SMIM35 SERTM2 CIBAR2 H4C13 ERFE DNAI7 ATP5MC2 DOK7 PAF1 F5 KCNAB3 HCN2 ULBP3 CBLN3
ANXA10 EXOC3L4 TNFRSF1A ZBTB16 OAS2 NKX2-6 RAB44 TLR5 MYH13 MS4A3 PRG4 GPR85 FAM131C MS4A13 PABPC1 ATP2B3 CCR8 EXOC3L1 CNOT3 PRR18 ACTL8 CLPSL1 HAMP OR56A4 LCT
CEBPA DKK3 EHF DQX1 AARSD1 HSPA1A GOLGA6A ITGBL1 EBF3 VAX2 PPEF2 FADS6 EPX PIP4K2C BPIFA1 OR1B1 PDCD1 PAG1 CLEC7A ALAS2 TDRD10 PLET1 KLK5 ASTL CHRNA6
ITGA11 TH PAH MYH7B XRCC1 GOLGA8T GCNT3 ZNF596 SFRP5 ANKRD20A1 KCNF1 CDH10 CBX8 SLC36A3 MAB21L1 NUS1 TTC9B URAD RBAK RGCC PHOX2A ERCC6L SHE LRRC63 S100A2
ANXA8 TCN2 ABCA4 CRYGN PRDM16 NKPD1 CLNK MYOZ2 VPS37A GREM1 CSNK2A3 IL10RA KCNE4 HEPACAM2 PSMA8 IFNE VPREB3 SLX1A SDSL ZBED3 ELAVL3 ALPK1 NAA35 MAP3K15 ADCY6
SLC25A53 IQGAP3 LTA4H MRPL47 NME1 NFIC RAVER1 TECTA SPATC1L CACNG8 NQO1 NOL9 LAMA2 MICU2 FBXO10 RBM41 ARRB2 PIGP SLC25A23 PRMT9 AFTPH ARPC3 CHPT1 ZC3H13 KIF24
DNAJB11 TRAM1 SEH1L ODF2 PRRG4 MORN2 VPS28 CGREF1 RBBP4 TSHZ2 ACOX1 SLIRP UBE3C FBXO48 PREX1 CASZ1 AP2M1 SMDT1 RPUSD3 GTPBP4 SH2D7 TMOD1 PTPRS RBM42 TRAP1
YAP1 EIF4G3 PPIA PPP1CA TIMM23B SPDYE2 NEK2 ZNF250 CEP120 TOMM6 ATP1B3 SUMO1 WNT2B NUP42

Decreased expression (119):
- PXDNL (peroxidasin like)
- CBY3 (chibby family member 3)
- C22orf23 (chromosome 22 open reading frame 23)
- ZBED1 (zinc finger BED-type containing 1)
- RGN (regucalcin)
- SLC24A1 (solute carrier family 24 member 1)
- TAB1 (TGF-beta activated kinase 1 (MAP3K7) binding protein 1)
- WDHD1 (WD repeat and HMG-box DNA binding protein 1)
- TACSTD2 (tumor associated calcium signal transducer 2)
- ABHD12 (abhydrolase domain containing 12, lysophospholipase)
- PPP1R3E (protein phosphatase 1 regulatory subunit 3E)
- NGEF (neuronal guanine nucleotide exchange factor)
- TMEM8B (transmembrane protein 8B)
- PHYHIPL (phytanoyl-CoA 2-hydroxylase interacting protein like)
- MCOLN2 (mucolipin TRP cation channel 2)
- MMP26 (matrix metallopeptidase 26)
- FAM216A (family with sequence similarity 216 member A)
- REM2 (RRAD and GEM like GTPase 2)
- CPT1B (carnitine palmitoyltransferase 1B)
- ZSCAN26 (zinc finger and SCAN domain containing 26)
- GRM1 (glutamate metabotropic receptor 1)
- GRM7 (glutamate metabotropic receptor 7)
- SSPN (sarcospan)
- RNF115 (ring finger protein 115)
- CD59 (CD59 molecule (CD59 blood group))
- AGER (advanced glycosylation end-product specific receptor)
- AGAP5 (ArfGAP with GTPase domain, ankyrin repeat and PH domain 5)
- NFKBIE (NFKB inhibitor epsilon)
- HLA-DQB1 (major histocompatibility complex, class II, DQ beta 1)
- RIBC2 (RIB43A domain with coiled-coils 2)
- SCN1B (sodium voltage-gated channel beta subunit 1)
- NACC1 (nucleus accumbens associated 1)
- CHMP4C (charged multivesicular body protein 4C)
- AGA-DT (AGA divergent transcript)
- FNDC5 (fibronectin type III domain containing 5)
- BICDL2 (BICD family like cargo adaptor 2)
- CWC27 (CWC27 spliceosome associated cyclophilin)
- MYORG (myogenesis regulating glycosidase)
- HEMK1 (HemK methyltransferase 1, mitochondrial release factors N(5)-glutamine)
- HCN1 (hyperpolarization activated cyclic nucleotide gated potassium channel 1)
- SLC25A35 (solute carrier family 25 member 35)
- RRM2 (ribonucleotide reductase regulatory subunit M2)
- ATAD3A (ATPase family AAA domain containing 3A)
- EIF4EBP3 (eukaryotic translation initiation factor 4E binding protein 3)
- INPP5J (inositol polyphosphate-5-phosphatase J)
- PCSK2 (proprotein convertase subtilisin/kexin type 2)
- NOMO1 (NODAL modulator 1)
- FAM120AOS (family with sequence similarity 120 member A opposite strand)
- NUP98 (nucleoporin 98 and 96 precursor)
- GPR22 (G protein-coupled receptor 22)
- TMEM191C (transmembrane protein 191C)
- BMP8A (bone morphogenetic protein 8a)
- RXFP1 (relaxin family peptide receptor 1)
- CIMAP2 (ciliary microtubule associated protein 2)
- CSMD3 (CUB and Sushi multiple domains 3)
- DCBLD2 (discoidin, CUB and LCCL domain containing 2)
- PON3 (paraoxonase 3)
- NHLH1 (nescient helix-loop-helix 1)
- MEOX2 (mesenchyme homeobox 2)
- CYP2F1 (cytochrome P450 family 2 subfamily F member 1)
- DDX43 (DEAD-box helicase 43)
- FPR3 (formyl peptide receptor 3)
- CPPED1 (calcineurin like phosphoesterase domain containing 1)
- IQCN (IQ motif containing N)
- ELF4 (E74 like ETS transcription factor 4)
- CD96 (CD96 molecule)
- GREP1 (glycine rich extracellular protein 1)
- ALK (ALK receptor tyrosine kinase)
- CRACDL (CRACD like)
- MINAR2 (membrane integral NOTCH2 associated receptor 2)
- BCAS1 (brain enriched myelin associated protein 1)
- GSDMA (gasdermin A)
- CPZ (carboxypeptidase Z)
- SERPIND1 (serpin family D member 1)
- EPSTI1 (epithelial stromal interaction 1)
- KIF19 (kinesin family member 19)
- TMIGD2 (transmembrane and immunoglobulin domain containing 2)
- SHISA3 (shisa family member 3)
- ABCA13 (ATP binding cassette subfamily A member 13)
- ATP6V0D1 (ATPase H+ transporting V0 subunit d1)
- LRRC38 (leucine rich repeat containing 38)
- MAMLD1 (mastermind like domain containing 1)
- STIM2 (stromal interaction molecule 2)
- TCAP (titin-cap)
- TMEM31 (transmembrane protein 31)
- CHD5 (chromodomain helicase DNA binding protein 5)
- DGAT2 (diacylglycerol O-acyltransferase 2)
- GABRA1 (gamma-aminobutyric acid type A receptor subunit alpha1)
- ITIH4 (inter-alpha-trypsin inhibitor heavy chain 4)
- RBM20 (RNA binding motif protein 20)
- RIPPLY2 (ripply transcriptional repressor 2)
- SETD2 (SET domain containing 2, histone lysine methyltransferase)
- ADNP (activity dependent neuroprotector homeobox)
- WWTR1 (WW domain containing transcription regulator 1)
- MYO1F (myosin IF)
- SRD5A3 (steroid 5 alpha-reductase 3)
- BBS12 (Bardet-Biedl syndrome 12)
- NPIPB13 (nuclear pore complex interacting protein family, member B13)
- KBTBD3 (kelch repeat and BTB domain containing 3)
- CLU (clusterin)
- LRTM1 (leucine rich repeat transmembrane protein 1)
- GJA4 (gap junction protein alpha 4)
- SARAF (store-operated calcium entry associated regulatory factor)
- SH2D5 (SH2 domain containing 5)
- RER1 (retention in endoplasmic reticulum sorting receptor 1)
- CKMT2 (creatine kinase, mitochondrial 2)
- SHC1 (SHC adaptor protein 1)
- BLTP2 (bridge-like lipid transfer protein family member 2)
- ZNF155 (zinc finger protein 155)
- CDC42EP1 (CDC42 effector protein 1)
- TRAF1 (TNF receptor associated factor 1)
- ZNF223 (zinc finger protein 223)
- SPIDR (scaffold protein involved in DNA repair)
- ZDHHC6 (zDHHC palmitoyltransferase 6)
- RWDD2A (RWD domain containing 2A)
- ZNF610 (zinc finger protein 610)
- DZIP1 (DAZ interacting zinc finger protein 1)
- NANS (N-acetylneuraminate synthase)
- TUB (TUB bipartite transcription factor)

Set: VENTX
VENT homeobox. This gene encodes a member of the Vent family of homeodomain proteins. The encoded protein may function as a transcriptional repressor and be involved in mesodermal patterning and hemopoietic stem cell maintenance. Multiple pseudogenes exist for this gene. A transcribed pseudogene located on chromosome X may lead to antigen production in certain melanomas. [provided by RefSeq, Jul 2008] (NCBI Entrez Gene Database, 27287)
